endometrial cancer DOID-1380 human GSE17025 sample 841
Homo sapiens, Enrichr library Disease Perturbations from GEO

Study: GSE17025
Set type: genes differentially expressed in disease samples or models against controls
Resource: http://www.ncbi.nlm.nih.gov/geo/

Up-regulated or higher (272):
TACSTD2, FTH1, PARK7, CXADR, SLC40A1, NQO1, FABP5, C3, DAD1, LAPTM4B, ARHGEF3, AGR2, PABPC1, ATP1A1, CDH1, ORC6, MYO5C, ANXA2, TSPAN8, SCGB1D2, LOC100506582, TUBB4B, WFDC2, RPN2, PTMAP5,
ADGRG2, OCIAD2, P4HB, CTHRC1, LOC728613, IVNS1ABP, CKS2, DYNLL1, LEFTY1, HS3ST3A1, GLUL, KRT18, MGST2, GNG5, SSR4, LDHB, YBX1, SPCS1, SERPINI1, CCT3, SUSD6, HOXB2, MIF, PRAME, TOP1,
CAPSL, CFL1, MANF, ADM, ACTB, RBBP7, HSPB1, EFHC1, HSD17B10, EPCAM, RSPH1, CTSB, PSAP, SPP1, PTMA, GAPDH, SCGB2A1, ALDOA, NEAT1, S100A10, ATP5MJ, SEC61B, HSPA5, SLC25A5, DKK1,
FOXC1, DKK4, ATP5F1C, CCT7, BACE2, MT-ATP6, ATP5F1E, HES6, SDCBP, FAM149A, TUBB, HLA-DRB5, HLA-C, FOXQ1, GGH, MYH7B, CYAT1, ADAR, FAM107B, PRDX1, IFITM1, YWHAZ, SLPI, ARF3, ABRACL,
BEX5, SERPINA3, LINC00621, ATP5MK, TMEM50A, NACA4P, TCIM, SRP19, PDIA6, GOT2, JPT2, DBI, IRF2BPL, IFITM3, UBE2D2, HSP90B1, CLGN, PSMA4, HSPH1, RAB6A, SFN, LDHA, NARS1, ALDH2, SCP2,
PPIA, IGHG2, CXCL1, TM9SF2, HNRNPA3, RHEX, GAD1, ALDH9A1, ENO1, MT-ND4, CALM1, MEIS2, SRP9, RNF183, WDR45B, CCDC6, MARCKSL1, H3P6, GALNT7, PIGR, ERVMER34-1, H2AC6, PCLAF, ILF2, HNRNPAB,
SSR2, CDK2AP1, CD24, HSP90AA1, DEFA6, CTBP2, MT-CO1, RHPN2, AMY1A, DNAJC10, C4BPA, TFRC, MRPS21, OLFM4, UPK1B, ANXA2P2, HLA-B, BCAP31, VAMP8, DCAF6, SLC26A2, CAPS, UCP2, FANK1, KPNA2,
CAPN6, PDIA3, GPCPD1, ADD3, SOX4, RCC2, CAPN13, BCAT1, NAPSB, HLA-DRB1, HLA-A, NPC2, ACTR3, JCHAIN, MT-ND3, PODXL, LTF, ASRGL1, KLF5, YWHAB, PGAM1, DYNLT1, BAMBI, PDIA4, NICOL1,
MT-CO2, PSMA6, MLPH, KARS1, B2M, PPIB, CXCL8, UBB, SLC25A35, OVGP1, RELN, CFHR1, TMSB10, CXCL14, AGR3, DEFA5, HSPA8, LASP1, COX6B1, MT-ND2, SLC35E3, NDUFS5, SERPINA1, DSP, SCGB2A2,
TMED9, ARPC3, FAT1, LCN2, SPINT2, SPCS2P4, CCL20, NDUFS6, MIR1244-3, CYFIP1, CIMAP3, PROM1, FAM110C, GGCT, TPPP3, PMCH, VOPP1, TUBA1C, ANXA1, ATP1B1, NUCLEOLIN, CRELD2, PIK3R1, TUBA1B, CD63,
TFF3, MLEC, UFC1, ARMC3, RBM4, UQCRC1, RPL8, HPGD, FAM81B, F11R, HEY1, KANK4, ARL6IP5, VAV3, MUCL1, SNRPG, CFAP126, VDAC3, TSPAN13, PABPC3, HMGCR, SPMIP6

Down-regulated or lower (328):
TWSG1 METTL3 FAM177A1 PGRMC1 CCN2 RPL34 TMEM123 WDR6 P2RY14 IRS1 LYZ GAS6 JUND ACTA2 PPT1 SOX17 SUMO2 RPS14P3 ALDH1A2 NBPF14 RPLP1 IGFBP7 RCBTB2 BEX3 RSL24D1
LUM PRNP RPL29 RPL10A IGFBP3 RPS16 PLPP1 ANAPC4 ATF3 RPS29 NDNF SIDT2 BTBD6 RPS3A SPATA20 FAM8A1 THUMPD1 ATRAID GAS5 RPL7 ST3GAL5 RPL21 LOC100505776 DDX17 CXCL12
NR4A2 LUC7L3 FAU EGR1 CNTN3 RPL5 RPL11 GBE1 BEX1 RPL35 NABP1 MRFAP1 IFT20 GLO1 COL6A3 MGC70870 MYLIP KANK2 OAT SRSF6 RPL41 TPT1 RPS8 RPL31 RPL27
CCN1 TPD52L1 RPL38 NXN CRISPLD1 CDC16 KCTD12 NSA2 PKDCC MORF4L2 RPS19 ARMCX6 SPSB3 NBPF9 PFDN5 RPL32 RPS27 RPL13AP6 TXNIP TOMM7 HERPUD1 PTTG1IP GCSHP5 HMGN2 CTSF
DLX5 SDR39U1 MYADM EEF1B2 COL3A1 PKD1P1 PNISR TGFBR3 NORAD RASD1 RPL17 RPS15A TMA7 IL1R1 ITM2B GOLGA8H TMEM200A PGGHG GLTP C2CD5 AMOTL2 PAMR1 TIMP2 COL1A2 DUT
TSPYL4 DLX6-AS1 PAM ZBTB4 SHLD2 RPL30 ZNF266 ARMCX1 WASH3P RPS27A NR2F2 SRSF11 CCNL2 ID3 DCN KAT2A HMGN3 HNRNPA1 SACM1L C19orf33 RPL27A EBAG9 RPS21 CDKN1B DMXL1
SF3B1 LETMD1 RPS24 DYNC1I1 PDGFRA RBM24 F3 ACTG1 DCPH1 RPL39 CD81 HMGB1 SNHG6 TUSC1 UBE4A DDX47 CRNDE SFRP4 OSR2 SMIM10L2B ID2B RPS25 TNFSF10 ZFP36L2 NSUN5P2
COL27A1 SMNDC1 PCDH18 TM2D3 CTSK METTL23 RPS13 MMP7 ENOSF1 JUN RPL22 SMAD9 FOSB OGT SELENOP SPIN4 MICA FAM169A EIF3L KLHDC2 PAPSS1 DUSP2 CAMLG LBH EPB41L4A-AS1
GABARAPL1 ID4 PAN3 MICU3 FAM156B DLG5 LOC100131564 ID2 MICU2 RPS15 EXOSC8 BEX2 SEC62 ANXA3 REEP5 GASK1B RGL1 ACSL5 TSC22D1 MXRA7 TCEAL4 NBL1 SLK SGSM2 DUSP1
PSMG2 AMT WDR82 GJA1 RPL13 TCEAL7 RPS11 LRRC47 RPS5 TCERG1 TFPI2 LIMS3-LOC440895 CPED1 MTCH1 RPS14 BTAF1 UBC CYBRD1 MSANTD2 SRSF2 PLAGL1 TOP2B LIMS3 VPS51 RPL9
NBPF15 RPS23 ERRFI1 FOS RPL3 NDN SNRPD2 H3-3B MAFF ENTREP1 EIF3E ARGLU1 DMTF1 RPL19 PI4KAP1 HSPA1A GOLGA8A ZFP36 MYLK SH3BGRL FYB2 NTN4 MSX1 D2HGDH SRSF5
GPRASP2 LAPTM4A RPSA RPS18 GALNT4 UCA1 TPM1 PEG3 EEF1A1 PABPC4L MMP26 SPIN1 CSRP1 RPL35A RPL13A MIR23AHG KLF6 CIRBP FGFR3 RPL23A MORF4L1 RPS17 SDHAP2 NOP53 CDIPT
NOTCH2NLA ZMAT1 SKP1 XIST RPL24 MAT2A ST13 ENPP2 STX18 RPLP0 WSB1 RSRP1 RPL15 GABRP DROSHA SLTM GUSB SPARCL1 SGK1 RBM39 TCIRG1 EEF1G ZRANB2 ANKRA2 HNRNPH1
NISCH SNHG1 RPS9
